Blocking Ifnra1 Myeloma-Driven Immunosuppression GSE109533 1
Mus musculus, Enrichr library RNAseq Automatic GEO Signatures Mouse

Study: GSE109533
Set type: genes differentially expressed between conditions of a GEO RNA-seq study

Up-regulated or higher (250):
Abcb1a, Adam8, Apol9b, Dok1, Asb2, Atp5mf, AW011738, Batf, BC094916, BC147527, Bcl2a1b, Bcl3, Bmyc, Bspry, Bst2, C1qtnf6, Capg, Ccl5, Ccr5, Ccrl2, Cd200r4, Cd52, Cd86, Cep57l1, Chchd2,
Chmp4b, Clic4, Cmpk2, Cmtm7, Cox5a, Cox5b, Cox6b1, Coxfa4, Crlf2, Csf1, Csprs, Ctss, Cxcl10, Cyba, Cybb, Cyp51, Daxx, Ddx60, Dennd4a, Dgat1, Dhx58, Dtx3l, Ebi3, Eif2ak2, Epsti1,
Erdr1x, Eva1b, Fam110a, Fdps, Fgl2, Gbp10, Gbp2, Gbp3, Gbp4, Gbp5, Gbp6, Gbp7, Gbp9, Gimap7, Glrx, Gm12185, Gm12250, Gm16464, GM20390, Gm3468, Gm43302, Gm4841, Gm6548, Gm6637, Gm7609,
Gm8113, Gng12, Gpr55, Gzmb, H2-M3, H2-T22, H2-T23, H2-T24, H2aj, Hacd3, Havcr2, Herc6, Hopx, Hoxb3, Hoxb4, Hsh2d, Icam1, Ifi204, Ifi206, Ifi208, Ifi209, Ifi211, Ifi213, Ifi27l2a, Ifi35,
Ifi44, Ifi47, Ifih1, Ifit1, Ifit1bl1, Ifit2, Ifit3, Ifit3b, Igtp, Iigp1, Iigp1c, Il12rb1, Il3ra, Irf7, Irf9, Irgm1, Irgm2, Isg15, Isg20, Kctd17, Klrg1, Lamc1, Ldlr, Lgals1, Lgals3bp,
Lmna, Lsm4, Ly6a, M6pr, Manf, Med28, Med7, Met, Mif4gd, Mitd1, Mov10, Mrfap1, Mrpl52, Mrps24, Ms4a4c, Mx1, Mx2, Myl12a, Naa20, Nampt, Ndufa11, Ndufa13, Ndufb8, Nkg7, Npc2,
Nr4a3, Nt5c3, Oas1a, Oas1b, Oas1g, Oas2, Oas3, Oasl1, Oasl2, Ogfr, Padi2, Parp10, Parp12, Parp14, Parp9, Pglyrp1, Phf11a, Phf11b, Phf11c, Phf11d, Pkp3, Plaat3, Pmepa1, Pml, Podnl1,
Pomp, Ppa1, Prdx1, Prr13, Psma5, Psmb10, Psmb4, Psmb8, Psmb9, Psme1, Psme2, Ptprcap, Relb, Rigi, Rilpl2, Rnaset2a, Rnf213, Rpl41, Rps2, Rsad2, Rtp4, Rtraf, S100a6, Samd9l, Sec61b,
Selenow, Serpina3f, Sh3bgrl3, Sh3bp2, Slc25a22, Slfn1, Slfn8, Slirp, Sp140, Srd5a3, Stat1, Stat2, Stx11, Svbp, Syngr2, Tap1, Tapbp, Tbx21, Tdrd7, Tent5a, Tgtp1, Tgtp2, Tlr7, Tmem106a, Tmem140,
Tmem184b, Tnfrsf18, Tnfrsf4, Tnfrsf8, Tnfsf10, Tor1aip2, Tor3a, Trafd1, Trex1, Trim12c, Trim21, Trim30a, Trim30d, Trim34a, Tspo, Txn1, Uba7, Ube2l6, Usp18, Vamp8, Vmp1, Xaf1, Zbp1, Znfx1, Zup1

Down-regulated or lower (250):
4930523C07Rik, Ablim1, Actn1, Adgrl1, Aff4, Ahcyl2, Akap8l, Alas2, Ankrd11, Ano6, Arap2, Arhgap20, Arid3b, Arid5b, Asap1, Atp1b1, Bach2, Bambi, Baz2b, Bcl2, Bcl9l, Bicral, Bpgm, Bptf, Braf,
Brap, Btg2, C1ql3, Camk1d, Camsap2, Card6, Cbfa2t2, Cd55, Cdk12, Cdk19, Cdkn1b, Cdon, Celsr1, Cenpa, Cep295, Cmah, Colq, Crim1, Ctdsp2, Dapk1, Ddx3x, Ddx5, Ddx6, Dgka, Dgkd,
Dhx9, Disp1, Dmtf1, Dmxl1, Dnah8, Dnajb9, Dnmbp, Dop1a, Dusp1, Dusp10, Entpd5, Epb41, Epc1, Ets1, Evl, F2rl1, Fam177a, Fbxl20, Filip1l, Fos, Foxo1, Foxp1, Frat2, Gabrr2, Galnt10,
Galnt7, Gapvd1, Gatad2b, Gcn1, Grap2, Gsk3b, Gtf2i, H2-Ob, Hba-a1, Hba-a2, Hbb-bs, Hbb-bt, Hexim1, Hey1, Huwe1, Ift80, Igf1r, Il17ra, Ino80, Inpp4b, Insr, Ints6l, Itch, Itga4, Itga6,
Itsn2, Jade1, Jun, Junb, Kansl1, Kat6b, Kbtbd2, Kcnab2, Kdm3a, Kdm7a, Kidins220, Kif21b, Klf11, Kremen1, Lad1, Lcor, Ldlrap1, Lrig1, Lrp6, Lrrc8a, Macf1, Man2a2, Map3k4, Map4k4, Mdn1,
Med13l, Mfhas1, Mga, Mical3, Mllt10, Mprip, Msl2, Mtss1, Ncapd3, Nckap5l, Ncln, Ncoa2, Ncor1, Ndrg3, Nrp1, Nsg2, Nup160, Orai2, Otud1, Pacs2, Parp8, Pcf11, Pde2a, Pde4d, Pds5a,
Pds5b, Pecam1, Phf20l1, Pik3cd, Pmel, Pogz, Ppm1l, Ppp1r15a, Prkacb, Prkcq, Prkd3, Prkx, Ptp4a1, Ptpra, Pum2, Qser1, Rasgrp2, Rasl11b, Rassf2, Rb1, Rbbp6, Rere, Resf1, Rev3l, Rflnb,
Rgs2, Ripor2, Zfp36, Rnf144a, Rprd2, Rreb1, S1pr1, Samd8, Satb1, Scaf11, Scaf8, Septin6, Setd1a, Setd2, Setx, Sfpq, Sgk1, Sh3bp5, Sh3pxd2a, Sipa1l2, Sipa1l3, Slc12a7, Slc26a11, Slc28a2b, Slc30a4,
Slc38a2, Slc4a7, Smc1a, Smc4, Smc6, Smg1, Smurf1, Snca, Snrk, Snx30, Sorcs2, Sp4, Sptan1, Add1, St6gal1, St8sia1, Stag1, Stk38, Tcf20, Tcf7, Tet1, Tfdp2, Tgfbr2, Thada, Tmed2b,
Tmem245, Tnfaip3, Tnrc6c, Top2b, Tpcn1, Traf6, Trib1, Trim33, Trio, Ttc28, Ttc3, Ube2h, Usp24, Usp3, Usp34, Vezf1, Xylt1, Zfp106, Zfp180, Zfp395, Zfp831, Zfp871, Znrf3, Zyg11b, Zzz3
